Organism: Homo sapiens
Source: Harmonizome dataset NIBR DRUG-seq U2OS MoA Box Gene Expression Profiles
Set type: drug perturbation
Association: gene-drug perturbation associations by differential expression of gene following drug perturbation
Measurement: gene expression by RNA-seq

Increased expression (6):
- RPS15 (ribosomal protein S15)
- RHOG (ras homolog family member G)
- CDC20 (cell division cycle 20)
- RPS9 (ribosomal protein S9)
- TUBA1B (tubulin alpha 1b)
- APRT (adenine phosphoribosyltransferase)

Decreased expression (3):
- MED11 (mediator complex subunit 11)
- EHD3 (EH domain containing 3)
- CREB3L1 (cAMP responsive element binding protein 3 like 1)

Gene list: AD-34-WD27_0.1uM
Dose=0.1uM, 7-Bromo-1,2,3,4-tetrahydroisoquinoline, Phenylethanolamine N-methyltransferase inhibitor targeting PNMT (Novartis, 10729255)
Link: https://pubchem.ncbi.nlm.nih.gov/compound/10729255
